Organism: Homo sapiens
Source: Enrichr library LINCS L1000 Chem Pert
Set type: genes differentially expressed after treatment with a drug or compound
Resource: https://clue.io/

Up-regulated or higher (56):
ABHD6 ACTL7A ADAM12 AHCYL2 AKIRIN2-AS1 AKR1A1 AKR1B1 ALDH3A1 ALX3 AOX1 ARHGAP28 ATP6V0C BAHCC1 BAX BAZ2A BCL7C BHLHE40 BIRC5 C1orf116 CA4 CCND2 CEP104 DLEC1 DNAJB4 DYRK2
EI24 ELF5 FZR1 GTF3C2 H2BC4 HDAC6 HSPG2 IDUA IFT74 IGFBP6 INKA2 ITGA2B ITSN1 LDLRAP1 NPPB NRF1 ODR4 P4HA2 PCNA PNP PRAMEF11 PRPF18 PTK2B RASGRP2 SH3BP5
SYNRG SZRD1 TBC1D31 TRPM3 UTP25 ZNF91

Down-regulated or lower (84):
- DNAJC9 (DnaJ heat shock protein family (Hsp40) member C9)
- APC2 (APC regulator of Wnt signaling pathway 2)
- SNHG20 (small nucleolar RNA host gene 20)
- ASMT (acetylserotonin O-methyltransferase)
- ABCG1 (ATP binding cassette subfamily G member 1)
- ATP8A1 (ATPase phospholipid transporting 8A1)
- SHB (SH2 domain containing adaptor protein B)
- MYL9 (myosin light chain 9)
- NUP133 (nucleoporin 133)
- CPS1-IT1 (CPS1 intronic transcript 1)
- DRAM1 (DNA damage regulated autophagy modulator 1)
- AASS (aminoadipate-semialdehyde synthase)
- AGBL2 (AGBL carboxypeptidase 2)
- NFIB (nuclear factor I B)
- PTGES (prostaglandin E synthase)
- BAHD1 (bromo adjacent homology domain containing 1)
- CDK2 (cyclin dependent kinase 2)
- DHX9 (DExH-box helicase 9)
- CD33 (CD33 molecule)
- DCPS (decapping enzyme, scavenger)
- ST3GAL5 (ST3 beta-galactoside alpha-2,3-sialyltransferase 5)
- STIMATE (STIM activating enhancer)
- C14orf93 (chromosome 14 open reading frame 93)
- NKAPD1 (NKAP domain containing 1)
- PGGHG (protein-glucosylgalactosylhydroxylysine glucosidase)
- DCK (deoxycytidine kinase)
- H2AX (H2A.X variant histone)
- GMNN (geminin DNA replication inhibitor)
- DECR1 (2,4-dienoyl-CoA reductase 1)
- NIBAN1 (niban apoptosis regulator 1)
- MNAT1 (MNAT1 component of CDK activating kinase)
- DSCR4 (Down syndrome critical region 4)
- RPP38 (ribonuclease P/MRP subunit p38)
- CACNB1 (calcium voltage-gated channel auxiliary subunit beta 1)
- DUSP4 (dual specificity phosphatase 4)
- CCL18 (C-C motif chemokine ligand 18)
- GAPDH (glyceraldehyde-3-phosphate dehydrogenase)
- TSPAN3 (tetraspanin 3)
- GPLD1 (glycosylphosphatidylinositol specific phospholipase D1)
- CETN2 (centrin 2)
- DPYD (dihydropyrimidine dehydrogenase)
- ARID5B (AT-rich interaction domain 5B)
- ABCB6 (ATP binding cassette subfamily B member 6 (LAN blood group))
- CPNE3 (copine 3)
- TIPARP (TCDD inducible poly(ADP-ribose) polymerase)
- C11orf71 (chromosome 11 open reading frame 71)
- AMACR (alpha-methylacyl-CoA racemase)
- TM9SF3 (transmembrane 9 superfamily member 3)
- CUL5 (cullin 5)
- CMKLR1 (chemerin chemokine-like receptor 1)
- AKT1 (AKT serine/threonine kinase 1)
- PRR5 (proline rich 5)
- PLXND1 (plexin D1)
- EGOT (eosinophil granule ontogeny transcript)
- RGS2 (regulator of G protein signaling 2)
- CDKL3 (cyclin dependent kinase like 3)
- CPS1 (carbamoyl-phosphate synthase 1)
- CMPK1 (cytidine/uridine monophosphate kinase 1)
- EPB41L1 (erythrocyte membrane protein band 4.1 like 1)
- LRRC41 (leucine rich repeat containing 41)
- CAPZB (capping actin protein of muscle Z-line subunit beta)
- CNOT8 (CCR4-NOT transcription complex subunit 8)
- GADD45B (growth arrest and DNA damage inducible beta)
- DNAH3 (dynein axonemal heavy chain 3)
- GHR (growth hormone receptor)
- NOTCH1 (notch receptor 1)
- BBIP1 (BBSome interacting protein 1)
- BACE1 (beta-secretase 1)
- AKTIP (AKT interacting protein)
- OXA1L (OXA1L mitochondrial inner membrane insertase)
- CTDSP1 (CTD small phosphatase 1)
- KCTD5 (potassium channel tetramerization domain containing 5)
- EPHA3 (EPH receptor A3)
- TMEM109 (transmembrane protein 109)
- RENBP (renin binding protein)
- NENF (neudesin neurotrophic factor)
- XBP1 (X-box binding protein 1)
- COPZ2 (coat protein complex I subunit zeta 2)
- CCDC59 (coiled-coil domain containing 59)
- ATF4 (activating transcription factor 4)
- WASF3 (WASP family member 3)
- CCDC181 (coiled-coil domain containing 181)
- CCL8 (C-C motif chemokine ligand 8)
- LYRM1 (LYR motif containing 1)

Gene list: CPC006 HA1E 24H-parbendazole-0.31
